LJP006 MCF7 24H-ZSTK-474-0.12
Homo sapiens, Enrichr library LINCS L1000 Chem Pert

Set type: genes differentially expressed after treatment with a drug or compound
Resource: https://clue.io/

Up-regulated or higher (45):
- ACKR3 (atypical chemokine receptor 3)
- BAG3 (BAG cochaperone 3)
- CCNG2 (cyclin G2)
- CD93 (CD93 molecule)
- CHRDL1 (chordin like 1)
- CLEC2B (C-type lectin domain family 2 member B)
- CSRP2 (cysteine and glycine rich protein 2)
- CXCL2 (C-X-C motif chemokine ligand 2)
- DSC2 (desmocollin 2)
- EGFR (epidermal growth factor receptor)
- FBN2 (fibrillin 2)
- FGFR1 (fibroblast growth factor receptor 1)
- FOXO4 (forkhead box O4)
- GLI2 (GLI family zinc finger 2)
- GRAMD2B (GRAM domain containing 2B)
- HBP1 (HMG-box transcription factor 1)
- HMOX1 (heme oxygenase 1)
- HOOK2 (hook microtubule tethering protein 2)
- IFI16 (interferon gamma inducible protein 16)
- IFRD2 (interferon related developmental regulator 2)
- KDM3A (lysine demethylase 3A)
- MGLL (monoglyceride lipase)
- MMUT (methylmalonyl-CoA mutase)
- NR1D2 (nuclear receptor subfamily 1 group D member 2)
- NREP (neuronal regeneration related protein)
- PIGP (phosphatidylinositol glycan anchor biosynthesis class P)
- PIK3IP1 (phosphoinositide-3-kinase interacting protein 1)
- PNRC1 (proline rich nuclear receptor coactivator 1)
- RABGAP1L (RAB GTPase activating protein 1 like)
- RGS5 (regulator of G protein signaling 5)
- RPS11 (ribosomal protein S11)
- S100A7 (S100 calcium binding protein A7)
- SULT1A1 (sulfotransferase family 1A member 1)
- SYNE3 (spectrin repeat containing nuclear envelope family member 3)
- TCFL5 (transcription factor like 5)
- TFPI2 (tissue factor pathway inhibitor 2)
- THBS4 (thrombospondin 4)
- TIMP3 (TIMP metallopeptidase inhibitor 3)
- TLE1 (TLE family member 1, transcriptional corepressor)
- TXNIP (thioredoxin interacting protein)
- VTCN1 (V-set domain containing T cell activation inhibitor 1)
- WNT5A (Wnt family member 5A)
- ZFP36L1 (ZFP36 like 1 zinc finger CCCH-type)
- ZHX2 (zinc fingers and homeoboxes 2)
- ZNF91 (zinc finger protein 91)

Down-regulated or lower (35):
- ANPEP (alanyl aminopeptidase, membrane)
- EIF5 (eukaryotic translation initiation factor 5)
- TSPAN8 (tetraspanin 8)
- SFN (stratifin)
- OLFM4 (olfactomedin 4)
- CKS2 (CDC28 protein kinase regulatory subunit 2)
- LAPTM4B (lysosomal protein transmembrane 4 beta)
- RNASE1 (ribonuclease A family member 1, pancreatic)
- GDF15 (growth differentiation factor 15)
- AP2M1 (adaptor related protein complex 2 subunit mu 1)
- TSPYL5 (TSPY like 5)
- TUBA4A (tubulin alpha 4a)
- TFRC (transferrin receptor)
- HSPH1 (heat shock protein family H (Hsp110) member 1)
- SERPINA1 (serpin family A member 1)
- ODC1 (ornithine decarboxylase 1)
- ACOT7 (acyl-CoA thioesterase 7)
- CSE1L (chromosome segregation 1 like)
- PBK (PDZ binding kinase)
- MELK (maternal embryonic leucine zipper kinase)
- PKM (pyruvate kinase M1/2)
- STAT1 (signal transducer and activator of transcription 1)
- ENO1 (enolase 1)
- CCNB1 (cyclin B1)
- PPIF (peptidylprolyl isomerase F)
- UBE2S (ubiquitin conjugating enzyme E2 S)
- RAD23B (RAD23 nucleotide excision repair protein B)
- CYP1B1 (cytochrome P450 family 1 subfamily B member 1)
- EBP (EBP cholestenol delta-isomerase)
- POLE2 (DNA polymerase epsilon 2, accessory subunit)
- CYBA (cytochrome b-245 alpha chain)
- WFDC2 (WAP four-disulfide core domain 2)
- ASNS (asparagine synthetase (glutamine-hydrolyzing))
- HSP90AA1 (heat shock protein 90 alpha family class A member 1)
- FGFR2 (fibroblast growth factor receptor 2)
